Gene set: CPC019 VCAP 6H-BRD-A81282034-10.0
Species: Homo sapiens
Database: Enrichr library LINCS L1000 Chem Pert
Set type: genes differentially expressed after treatment with a drug or compound
Resource: https://clue.io/

Up-regulated or higher (45):
AAGAB, APEH, MELK, ATP6V0E1, ALDH6A1, AP3S2, FMO5, LOXL1, ERLIN1, BAZ2A, ACTB, HSPH1, POLD4, C5, EBP, DCAF8, BICD2, AKAP13, PKP3, NOTCH1, KANSL1L, CASKIN2, ANKRD12, AMT, AMZ2,
ZNF586, ITGA2, HNRNPH2, CLN3, CEP97, ERGIC3, SYNGR3, KLHL21, CCR3, AKAP9, NOC2L, EP300, CD81, KCNK1, ALDOB, PTK2B, BEND5, SLC35F6, RPAP1, CDHR1

Down-regulated or lower (32):
- AKAP13 (A-kinase anchoring protein 13)
- BEX4 (brain expressed X-linked 4)
- CLINT1 (clathrin interactor 1)
- CYLC1 (cylicin 1)
- CYSLTR2 (cysteinyl leukotriene receptor 2)
- DCAF6 (DDB1 and CUL4 associated factor 6)
- DOCK9 (dedicator of cytokinesis 9)
- IDS (iduronate 2-sulfatase)
- KAT8 (lysine acetyltransferase 8)
- KIAA0509
- KLK13 (kallikrein related peptidase 13)
- LOC100505650
- POLR1HASP (POLR1H antisense, pseudogene)
- PRPF18 (pre-mRNA processing factor 18)
- ZNF783 (zinc finger protein 783)
- ZNF787 (zinc finger protein 787)
- ZNF79 (zinc finger protein 79)
- ZNF839 (zinc finger protein 839)
- ZNF84 (zinc finger protein 84)
- ZNF93 (zinc finger protein 93)
- ZNHIT1 (zinc finger HIT-type containing 1)
- ZNHIT2 (zinc finger HIT-type containing 2)
- ZNHIT3 (zinc finger HIT-type containing 3)
- ZNHIT6 (zinc finger HIT-type containing 6)
- ZNRF4 (zinc and ring finger 4)
- ZP2 (zona pellucida glycoprotein 2)
- ZPBP (zona pellucida binding protein)
- ZRSR2 (zinc finger CCCH-type, RNA binding motif and serine/arginine rich 2)
- ZSCAN12 (zinc finger and SCAN domain containing 12)
- ZSCAN16 (zinc finger and SCAN domain containing 16)
- ZYX (zyxin)
- ZZEF1 (zinc finger ZZ-type and EF-hand domain containing 1)
